Organism: Rattus norvegicus
Source: Enrichr library DrugMatrix
Set type: genes differentially expressed in rat or human cells and tissues after a compound
Resource: https://ntp.niehs.nih.gov/drugmatrix/

Up-regulated or higher (284):
Nop10, Mpc1, Popdc2, Cfi, Acsl3, Gnpnat1, Ndufb8, Ece1, Cxcl1, Rab29, Vkorc1, Selenof, Echdc1, Fgb, G0s2, Tmem183a, Cpb2, Insig2, Tsku, Ppfibp1, Septin9, Rps17, Pdia4, Ankrd13c, Echdc2,
Ugt2b15, Ythdf3, Id2, Aadat, Atp5f1a, Brk1, Dusp11, Txndc12, Nrep, C2, Rida, Psmc2, Akr1d1, Suclg1, Slc27a2, Slc10a1, C4bpa, Dpyd, Notch2, Enpp3, Rb1, Zc3h15-ps3, Avpr1a, Actr10, Tm9sf2,
Rbis, Ephx1, Arl6ip5, Slc25a25, Tmem223, Lipc, C17h6orf62-ps1, Tgoln2, Pnp, Slco2b1, Sult1a1, Nfe2l2, Gls2, Rab5a, Hp, Mbl1, Tfrc, Mrpl9, Cldnd1, Chchd3, Dars1, Zfp36l1, Tmed9, Acly, Arf5,
Fth1, Gadd45a, Rfk, Irf2bpl, Abcc2, Cfl1, Apcs, Lamp2, Tmbim6, Trappc12, Prdx4, G3bp2, Gucy1b2, Slc38a4, Derl1, RGD1565157, G6pc1, Ilk, Cxcl12, Acp3, Gabarap, Crmp1, Me1, Itih3, Acox1,
Tat, Snrpel1, Commd6, Xpc, Tcp1, Rnase4, Ndufa3, Atp6v0b, Maob, Cdo1, UGT1A6, Dcxr, Gdi2, Otc, Nme2, Krcc1, Serpina3m, Trappc8, Kdelr2, Uqcrc2, Asgr1, Akr1c14, Rpl6, Tacr1, Serpina3c,
Dstn, Os9, Csad, Nsdhl, Cyp7a1, Timm8a1, Il1rap, P4hb, Chpt1, Psme1, Csnk1d, Zfp36, Cox7b, Slc29a1, Rbp1, Gclm, Pnrc1, Serpina11, Lypla1, Plk2, Mal2, Clpx, Kmt2b, Slco1a1, Acp2,
Cdc50a, Tmed7, Pdcd6ip, Vmp1, Gamt, Tmem150a, Ndfip1, Msmo1, Jun, Tent2, Cyp3a18, Ltap1, Gk, G6pd, Lcat, Tsc22d1, Cyp3a23-3a1, Trappc6a, Zfp638, Pc, Med21, Timm10, Myh9, Eif5b-ps1, Glul,
Slc22a1, Ccdc80, Crb3, Psmb4, Pgrmc1, Pex5, Map2k5, Ubl3, Baat, Ivd, Unc5a, Slc16a1, Acadm, Gbe1, Scarb1, Gstm1, Dyrk2, Serpina3n, Lamtor2, Auh, Dgat2, Gstt3, Cyp2c11, Pfdn5, Sephs2,
Hsd17b6, Ebp, Cept1, C3, Cyp1a2, F5, Dnajc3, Ldhal1, Hebp1, Itm2c, Acsl1, Smad5, Cmbl, CES5, Timm10b, Enpp1, Amacr, Cycs, Tfg, Tmt1a, Atp5mc2, Cd14, Mif, Mst1, Apoa2,
Sc5d, Hao2, Ybx1, Gpbp1, Pts, Atp5mc1, Slc38a2, Comt, Azgp1, Asgr2, Ddx6, Hmga2, Gldc, Sod2, Hif1a, Tmem205, Mag, C5h1orf210, Hspb8, LOC302085, Sdcbp, Cth, SULT1C1, Ier2, Vtn,
Akr7a3, Alb, Ndufs2, Hibadh, Cyp4f6, Dhtkd1, Bltp1, As3mt, Fasn, Psmd5, Lactb2, Tfam, Ndufv2, Ftcd, Pabir1, Rpsa, Mgst1, Cox5a, Ces1c, Pcca, Vps25, LOC120101643, Furin, Nit2, Ctsc,
Gclc, Abcb11, Cyp2c22, Tmed2, Cyp2a2, Hsd17b10, Fyttd1, Acads, Plg

Down-regulated or lower (316):
Clu, Hrg, Ndufb10, Il33, Eif4a1, Npc2, Sars1, Mrps16, Immt, Rps3a, Pttg1ip, Mrpl41, Haao, Pon1, Ppp1r3c, Mgat3, Urah, Plac8, Ccs, Hmgn1, Apoe, Ubl4a, Fads1, Pxmp4, Sdhb,
Ube2z, Rps6, Eef2, Rrp7a, Cp, Ldha, Mrpl42, Serpind1, Mat1a, Apoa1, Ccz1, Bzw1, Gsta2, Vps51, Tm4sf4, Cd302, RGD1561181, Clec4f, Hacl1, Hadh, Spp2, Phb2, Mrps14, Slc22a18, Klkb1,
Hal, Psme2, Alad, Gck, Shfl, Gsta3, Tsen34, Mrps5, Adi1, Rbbp7, Pccb, Rps19, Rmnd5a, Atp5pb, Cyp2e1, C1qb, Ccdc47, Ibsp, Hsbp1, Pah, Psma4, Cd1d1, Pnpla2, Plbd2, Pkig,
Cox14, Sult2a1, Ndufs7, Taldo1, Nqo1, Banf1, Mterf4, Prodh2, Rcl1, Inmt, Hsd17b2, Rpl12, Coa5, Acaa2, Naxd, Smim14, Vps29, Hspa8, Psmd4, Ltbp4, C18h18orf32, Rps11, Perp, Ehhadh, Eif4e2,
Wfdc2, Pmvk, Aspg, Rraga, Orm1, Eef1b2, Grpel1, Ccl6, Rpl21, Sirt5, Nlgn2, HSD3B, Ugdh, Fam32a, Uox, Nipsnap1, Selenop, Rps15, Fcna, Atp5f1c, Ttn, Psmc1, Sec11a, Osbpl9, S100a16,
Dynll2, Rnf5, Srd5a1, Nedd4l, Mrfap1, Amfr, Tmem50a, Grhpr, Acox2, Ddc, Ssr2, Mrps12, Larp7, Nit1, Pemt, Hipk1, Atp5f1d, Gc, Gars1, Apoa5, Aif1, Tpt1, Rnd2, Mrpl16, Cdh1,
Mgmt, Rab5if, Ndufaf8, Ctla2a, Sds, Uxt, Marchf6, Ebpl, Tst, Upb1, Creg1, Slc37a4, Scn4a, Tubb5, Gys2, RGD1564906, Cavin3, Ssna1, Acat1, Lrp1, Esd, Phpt1, Hspe1, Xylb, Cdc42,
Psmb10, Serbp1, Pxmp2, Cib1, Psmd3, Capn15, Cela1, Ndufb11, Cdip1, Pigr, Bud31, Snw1, Fads2, Ing4, Sf3b2, Sult1e1, Serping1, Tbca, Puf60, Depp1, Polr2i, Bckdhb, Laptm4b, Atp6ap2, St3gal6,
Fetub, Bri3, Rpl10, Sparc, Eif3g, Rpl10a, Fmo1, Fkbp11, Cox19, Mpnd, Wbp2, Pck1, Tubb4b, Mrpl30, Rpl32, Psmg1, Cyb5a, Nme1, Stmn1, Acsl4, Mrps9, Bnip3l, Acadl, Mtarc1, F10,
Ywhah, Wbp1l, Tyrobp, Kmo, Dusp2, Msrb1, Swi5, Cpt1a, Mrps24, Sod1, Mrpl10, Akr1a1, Adh1c, Rpl23, Atp5po, Lsm14a, Gnmt, Mtarc2, Lhpp, Dnajc9, Manf, Mtch2, Srrm2, Dpys, Decr1,
Ei24, Ubqln1, C13h1orf115, Mpst, Serpina10, Srsf5, Atp5mc3, Osgin1, Hbs1l, Ndufa5, Bsg, Apoc1, Lage3, Adora3, Fabp1, Park7, Cyp51, Hprt1, Retsat, Fabp7, Cops6, Cd74, Tmem126a, Vdac3, Rarres2,
Rnf10, LOC685548, Tars1, Trappc1, Slc40a1, Pgap6, Agxt2, Scp2, Mrps33, Proc, Prdx1, Creld2, Bkgd, Yipf1, Ttc1, Eln, Trap1, Kcna2, Pdcd6, Abhd2, Rps20, C4bpb, Tardbp, Wdr83os, Pyroxd2,
Hmgcs1, Plpp3, Tmem134, Naxe, Gadd45gip1, Psmc4, Sar1b, Acaa1b, Ca3, Anapc11, Mrps35, Herpud1, Pfkfb1, Psma6, Ncln, Gjb1

Gene set: Diisopropyl Fluorophosphate-3.75 mg/kg in Water-Rat-Liver-5d
